Organism: Mus musculus
Source: Enrichr library Gene Perturbations from GEO
Set type: genes differentially expressed after knockdown, knockout, mutation or overexpression of the named gene
Resource: http://www.ncbi.nlm.nih.gov/geo/

Up-regulated or higher (286):
1110006E14RIK, 1700025G04Rik, 2310002L09Rik, 6430411K18Rik, A930003A15Rik, Aamdc, Abra, Acta1, Actn2, Actr1b, Adamts20, Adrb2, Adss1, Aimp2, Alpk3, Ankrd1, Ankrd2, Ankrd23, Ap4s1, Aqp1, Arhgap24, Arl6ip5, Asb12, Atf4, Atp1b1,
Atp1b4, Atp2a2, Atp5f1c, Atp5f1d, Atp5mc3, Atp5mf, Atp5mg, Atp6v0e, Atp6v1e1, Bag3, Btbd1, Cacng1, Casq2, Cavin4, Ccn2, Cct4, Cd59a, Cdv3, Cebpb, Chi3l1, Ckmt2, Cmya5, Cops2, Cops4, Cox17,
Cox5a, Cox5b, Cox6a2, Cox6b1, Cox7a1, Cox7a2l, Cox8b, Cpa3, Cryab, Cs, Csrnp1, Csrp3, D8Ertd738e, Ddc, Ddit4, Des, Dnttip1, Dpp8, Dusp1, Dusp26, Eef1g, Egr1, Ehd4, Eif2a, Eif2b4,
Eif4ebp1, Erdr1x, Errfi1, F2r, Fabp3, Fhl1, Flnc, Fntb, Gga2, Glrx5, Gm12816, Gm6988, Got2, Gpc1, Gtpbp4, H1f2, H2ac20, Hadhb, Hdgfl2, Hdc, Hectd2os, Higd2a, Homer2, Hprt1, Hspa8,
Hspb1, Hspb6, Hspb7, Hspb8, Idh2, Igf2, Igf2bp2, Imp3, Igf2r, Ipo13, Jph1, Klf9, Klhdc10, Klhl30, Klhl41, Klk1b26, Lamtor4, Lmcd1, Lmod3, Maged2, Map2k3, Mbnl2, Mettl21c, Mgp, Mgst3,
Mir503hg, Mknk2, Mllt11, Mrpl12, Mrpl33, Mrpl42, Mrpl53, Mrps24, mt-Atp6, mt-Co2, mt-Cytb, mt-Nd1, mt-Nd4, Mustn1, Myadml2, Mybpc1, Myf6, Myh1, Myl2, Myl3, Myo18b, Myom2, Myom3, Myot, Myoz1,
Myoz2, Ndrg2, Ndufa10, Ndufa12, Ndufa6, Ndufc2, Ndufv2, Net1, Nfe2l1, Nipsnap2, Nme1, Nmt1, Npepl1, Nrap, Nrdc, Odc1, Orai1, Otulin, Pabpc4, Pacs2, Park7, Pde4dip, Pdk4, Pdlim1, Pdlim3,
Pdlim5, Pdpk1, Pfdn2, Phf5a, Pnpla2, Polr2l, Pon2, Ppm1b, Ppp1r27, Prelid3b, Prkacb, Prkar1a, Prpf19, Psenen, Psma2, Psma4, Psma5, Psmb1, Psmb3, Psmb6, Psmb7, Psmc2, Psmc3, Psmc4, Psmd1,
Psmd4, Psmd8, Rab15, Rbm38, Rcan1, Rgcc, Rpl10a, Rpl18, Rpl22, Rpl26, Rpl28, Rpl3, Rpl34, Rpl35, Rpl36al, Rpl38, Rpl9, Rps11, Rps14, Rps15, Rps24, Rps25, Rps3, Rps5, Rps6,
Rps7, Rps9, Rrp12, Rtl8a, Rwdd1, Sap30, Schip1, Sdr39u1, Sem1, Serf2, Sesn1, Sgk1, Slc25a5, Sln, Smdt1, Sms-ps, Smtnl1, Smyd2, Spcs1, Sqstm1, Srpk3, Sspn, St3gal5, Stt3b, Supt4b,
Tbca, Tcap, Tceal5, Thoc7, Tjap1, Tmbim4, Tmem242, Tmod1, Tnfrsf12a, Tnnc1, Tnni1, Tnnt1, Tpi1, Tpm2, Tpm3, Tra2a, Trim72, Tsc22d1, Tspan3, Uaca, Ubb, Ube2e2, Ubg, Uqcr10, Uqcrh,
Use1, Usp2, Usp28, Usp47, Utp11, Vdac1, Vgll2, Wdr1, Xirp2, Yipf7, Zfas1

Down-regulated or lower (314):
1110002E22Rik 1110059G02Rik 2210419D22Rik Abhd17a Acadm Acsl1 Acta2 Actb Actc1 Actn3 Acvr2b Adig Adipoq Agl Aip Ak1 Alad Alas1 Aldh2 Aldh4a1 Aldoa Amfr Anapc5 Angptl4 Ank1
Anxa2 Anxa5 Anxa6 Aoc3 Aplp2 Apmap Apoc1 Arhgef3 Armcx2 Arpc3 Arrdc4 Asb2 Asns Atp1b3 Atp2a1 Atp5f1b Atp5if1 Atp5po Bgn Bin1 Bscl2 Btg1 Bzw2 C3 Ca3
Calm3 Capn6 Cav1 Ccnd1 Cd164 Cd81 Cdkn1c Cfd Chchd10 Chrng Cib1 Cidec Ckb Ckm Cldn5 Col14a1 Col1a1 Col4a1 Col4a2 Col5a1 Col6a1 Cops9 Cox6a1 Cpe Csrp2
Cst3 Cstb Ctnna1 Ctnnbip1 Ctsb Cyb5b Cyba Dbi Dcn Ddit4l Degs1 Dhrs7c Dlk1 Eif4a1 Elob Eml1 Emp1 Eno3 Entpd4 Etfb Ets2 Fam78a Fcgrt Fermt2 Fgfrl1
Fkbp1a Fkbp9 Fth1 Fxyd6 G0s2 Gamt Gapdh Gars1 Gas6 Gdf1 Gfus Glg1 Gmpr Gpc3 Gpi1 Gpx1 Gpx3 Grina Gstm2 Gstz1 H2ac10 H2ac13 H2ac22 H3f3b Hacd1
Hba-a1 Hbb-bs Hbb-bt Herpud1 Hhatl Hibadh HIST1H2AP Hmgn2 Hrc Hsd17b4 Ifi27 Ifitm2 Ifitm3 Igfbp4 Igfbp5 Inpp5a Inppl1 Itgb1bp2 Itm2a Itm2b Kdelr3 Klhdc2 Klhl21 Klhl40 Ky
Lamc1 Lamp1 Laptm5 Ldha Lgals1 Lgmn Lhfpl2 Llgl2 Loxl1 Lpcat3 Lpl Lrig1 Lrp10 Lum Ly6a Maf1 Maged1 Map7d1 Marcks Mcam Mcrip1 Mdk Mfap2 Mfge8 Mfn2
Mgst1 Mif Mlf1 Mmp14 Morf4l2 Mrps34 Mt1 Psap Mtch1 Myadm Mybpc2 Myh8 Myl4 Myl6 Myl9 Mylpf Ndn Ndufa1 Ndufa13 Ndufab1 Ndufs7 Nnmt Nrep Nsmce1 Nupr1 Oat
Ormdl3 Osr2 P4hb Parm1 Pcbp4 Pcolce Pdgfa Pdia3 Pdpn Peg3 Pgam2 Pgm2 Pgp Pkm Plin4 Plpp3 Poldip2 Ppa1 Ppib Ppic Ppp1ca Prap1 Prkaca Prnp Prr13
Pttg1ip Purb Pvalb Pwwp3a Pygm Ramp2 Rap1b Reep1 Rian Rn18s Rnaset2b Rnpepl1 Rnu6 Rpl18a Rpl24 Rpl32 Rpl3l Rpl41 Rplp1 Rplp2 Rpn2 Rps10 Rps19 Rps26 Rps29
Rtn2 Rusc2 S100a11 Scamp2 Scarf2 Scd1 Serpinf1 Serpinh1 Sfxn1 Sh3glb2 Sif1 Sin3a Slc1a3 Slc5a6 Smtn Socs3 Sort1 Sparc Spon2 Spop Ss18l2 Ssr2 Ssr4 Ssu72 Stard8
Stbd1 Sumo2 Sypl2 Tab2 Taldo1 Tcea3 Thap11 Thbs2 Tmbim6 Tmem120a Tmem147 Tmem223 Tmem38a Tmod4 Tmsb4x Tnfaip1 Tnnt3 Tpbgl Tpst1 Trf Tril Triobp Ttn Tuba1b Txndc5
Txnip Uba52 Ubl3 Uqcc2 Uqcr11 Uqcrc2 Usp20 Vcp Wbp1l Xbp1 Ybx1 Zcchc24 Zfyve21

Gene list: Klhl40 KO mouse GSE56570 sample 2831
Study: GSE56570
